Silenced gene: ZNF629
Species: Homo sapiens
Database: CM4AI KOLF21J CRISPRi Gene Perturbation Atlas, Harmonizome

Up-regulated genes (227):
CCDC190, HBG1, CCL27, NLRP3, ZNF593, SERPINB12, LRRC56, COL6A5, CLCNKB, KCNK7, ATP6AP2, GUCY2D, GSK3B, OR51A7, LHFPL5, KLK3, ZIC4, IL40, C1orf105, USP50, NTPCR, PAG1, KCNJ9, GOLGA8J, IQCK,
BLID, DRGX, DENND1C, ENDOU, A1CF, GNAT3, TBX3, CXCR5, C1orf146, GSTM5, TESC, GHRH, TSPAN8, THBS4, EDN3, ALCAM, NXPE1, SGCA, ABRA, C7orf33, GATA4, CCR6, GPT, CD6, ZNF354B,
WASHC5, CXorf65, RD3, PMF1, TMEM238L, KCNT1, TNN, TREH, MAG, GPR31, C3orf22, DMRTC1B, GMCL2, UBE2L5, FSD1, CYBB, IL23R, WRAP73, MNX1, HAPSTR1, BDKRB2, CRYAA, MAP2K5, FZD1, TG,
COL26A1, SPAG6, HAO2, ARHGAP40, ZNF132, IZUMO1R, H1-6, CTAGE15, C2orf72, SLC9C2, SLC17A2, AKR1B15, DYNAP, NUDT18, CCAR2, PSG7, RIN2, GAGE10, MAS1, SPMIP10, CASP4, THSD1, COL20A1, VCX3B, FOXP3,
S100A5, CFHR3, CCR9, SAA4, CCDC166, MUC20, POTEI, NXPE2, SALL1, PLA1A, POTEJ, ASAH2, FHL1, ABCA9, LRRC38, MDFI, GPR35, KRTAP12-2, NUTM2B, PPP1R3D, GARIN6, ACKR1, IL1R2, LRRC32, GCSAML,
DHRS7C, CD8B, NLRP5, TMIGD3, ABCB11, SPMIP8, KISS1, ARL14EPL, PLCH2, TEKTIP1, RS1, SAMD5, PMCH, KRT72, ZNF570, ERAS, DDX21, NWD2, REDIC1, GJC2, ALK, TEX53, BCL2L15, TMEM132C, KRT8,
S100A11, ADGRV1, DKK1, DAB1, CTXN2, OR6M1, UBE2B, PLA2G4E, COXFA4L2, TTC9B, LYPD5, NFILZ, PLA2G12A, TRADD, OR2J2, STMND1, SLC40A1, OR8A1, LIME1, OTOA, FBXL15, CACNG3, GFRA3, CRYBB2, NMBR,
CSRNP1, URAD, TMIGD2, MAGIX, TNIP2, CATSPERH, POLR1G, AQP7, LAPTM5, MPLKIP, MUC22, DUSP9, IL18R1, LY6S, CLEC4M, ELAVL4, GALNT15, SLC23A3, TELO2, TCAP, THBD, TRPV3, OR10G3, SBSN, ANKRD1,
CYP26B1, OOSP3, ARMH2, PLEK2, LOXL4, MYZAP, GSG1, MEIOSIN, PRR4, CEP295NL, CPHXL2, SAMD11, MAPK9, TRPV4, RND3, CFAP107, CD99, WNT16, TRIM10, TIGD7, ANKRD40CL, CYP7A1, PRR15L, ADAD2, SCRG1,
FGR, EXOSC2
